# Dapagliflozin ((2S)-1,2-propanediol, hydrate)_HT-29

Organism: Homo sapiens
Source: Harmonizome dataset Tahoe Therapeutics Tahoe 100M Perturbation Atlas
Set type: drug perturbation
Association: gene-drug perturbation associations by differential expression of gene following drug perturbation
Measurement: gene expression by RNA-seq

Dapagliflozin ((2S)-1,2-propanediol, hydrate) perturbation in HT-29 cell line (Tahoe Therapeutics)

Increased expression (100):
- SAMD12 (sterile alpha motif domain containing 12)
- KMT2C (lysine methyltransferase 2C)
- EXT1 (exostosin glycosyltransferase 1)
- KDM6A (lysine demethylase 6A)
- HSPA5 (heat shock protein family A (Hsp70) member 5)
- FNDC3B (fibronectin type III domain containing 3B)
- PTK2 (protein tyrosine kinase 2)
- RAD21 (RAD21 cohesin complex component)
- SMAD3 (SMAD family member 3)
- STK24 (serine/threonine kinase 24)
- PICALM (phosphatidylinositol binding clathrin assembly protein)
- PAN3 (poly(A) specific ribonuclease subunit PAN3)
- TIPARP (TCDD inducible poly(ADP-ribose) polymerase)
- MYH9 (myosin heavy chain 9)
- ANKRD11 (ankyrin repeat domain 11)
- OGA (O-GlcNAcase)
- DSCAM (DS cell adhesion molecule)
- MARCHF6 (membrane associated ring-CH-type finger 6)
- EREG (epiregulin)
- ANXA11 (annexin A11)
- ZFAND3 (zinc finger AN1-type containing 3)
- XPO1 (exportin 1)
- PDIA4 (protein disulfide isomerase family A member 4)
- HNRNPA2B1 (heterogeneous nuclear ribonucleoprotein A2/B1)
- CTNND1 (catenin delta 1)
- PCBP2 (poly(rC) binding protein 2)
- NCKAP1 (NCK associated protein 1)
- ZMYM2 (zinc finger MYM-type containing 2)
- UBR5 (ubiquitin protein ligase E3 component n-recognin 5)
- AFDN (afadin, adherens junction formation factor)
- FAT1 (FAT atypical cadherin 1)
- GFPT1 (glutamine--fructose-6-phosphate transaminase 1)
- HYOU1 (hypoxia up-regulated 1)
- PPP6R3 (protein phosphatase 6 regulatory subunit 3)
- SPRED2 (sprouty related EVH1 domain containing 2)
- PDS5B (PDS5 cohesin associated factor B)
- SEPTIN9 (septin 9)
- ARHGEF12 (Rho guanine nucleotide exchange factor 12)
- PIK3C2A (phosphatidylinositol-4-phosphate 3-kinase catalytic subunit type 2 alpha)
- IGF2BP2 (insulin like growth factor 2 mRNA binding protein 2)
- LNX2 (ligand of numb-protein X 2)
- DNAJC3 (DnaJ heat shock protein family (Hsp40) member C3)
- AHNAK (AHNAK nucleoprotein)
- PLEC (plectin)
- USP9X (ubiquitin specific peptidase 9 X-linked)
- UBA2 (ubiquitin like modifier activating enzyme 2)
- SLC7A11 (solute carrier family 7 member 11)
- ADAM17 (ADAM metallopeptidase domain 17)
- PUM2 (pumilio RNA binding family member 2)
- SLC2A1 (solute carrier family 2 member 1)
- RICTOR (RPTOR independent companion of MTOR complex 2)
- WAC (WW domain containing adaptor with coiled-coil)
- ASAP2 (ArfGAP with SH3 domain, ankyrin repeat and PH domain 2)
- TM9SF3 (transmembrane 9 superfamily member 3)
- COG5 (component of oligomeric golgi complex 5)
- HSP90B1 (heat shock protein 90 beta family member 1)
- GSK3B (glycogen synthase kinase 3 beta)
- CTBP2 (C-terminal binding protein 2)
- EIF4G2 (eukaryotic translation initiation factor 4 gamma 2)
- ARHGAP32 (Rho GTPase activating protein 32)
- ADARB1 (adenosine deaminase RNA specific B1)
- ABTB2 (ankyrin repeat and BTB domain containing 2)
- NEDD4L (NEDD4 like E3 ubiquitin protein ligase)
- USP12 (ubiquitin specific peptidase 12)
- IARS1 (isoleucyl-tRNA synthetase 1)
- ATP13A3 (ATPase 13A3)
- CNOT12 (CCR4-NOT transcription complex subunit 12)
- AGAP1 (ArfGAP with GTPase domain, ankyrin repeat and PH domain 1)
- PPARG (peroxisome proliferator activated receptor gamma)
- PSME4 (proteasome activator subunit 4)
- EFR3A (EFR3 homolog A)
- MBNL2 (muscleblind like splicing regulator 2)
- PDZD8 (PDZ domain containing 8)
- TRPM7 (transient receptor potential cation channel subfamily M member 7)
- PTPRJ (protein tyrosine phosphatase receptor type J)
- SLMAP (sarcolemma associated protein)
- UBQLN1 (ubiquilin 1)
- RB1CC1 (RB1 inducible coiled-coil 1)
- GARS1 (glycyl-tRNA synthetase 1)
- EIF3H (eukaryotic translation initiation factor 3 subunit H)
- EPB41 (erythrocyte membrane protein band 4.1)
- APP (amyloid beta precursor protein)
- LGR4 (leucine rich repeat containing G protein-coupled receptor 4)
- SPTBN1 (spectrin beta, non-erythrocytic 1)
- B4GALT5 (beta-1,4-galactosyltransferase 5)
- RANBP9 (RAN binding protein 9)
- CYP1B1 (cytochrome P450 family 1 subfamily B member 1)
- TPM3 (tropomyosin 3)
- UBR4 (ubiquitin protein ligase E3 component n-recognin 4)
- ACTN4 (actinin alpha 4)
- MED13L (mediator complex subunit 13L)
- NF1 (neurofibromin 1)
- SLC45A4 (solute carrier family 45 member 4)
- KDM3A (lysine demethylase 3A)
- EIF4B (eukaryotic translation initiation factor 4B)
- AFF1 (ALF transcription elongation factor 1)
- USP3 (ubiquitin specific peptidase 3)
- PPP3R1 (protein phosphatase 3 regulatory subunit B, alpha)
- ARHGAP26 (Rho GTPase activating protein 26)
- ACSL3 (acyl-CoA synthetase long chain family member 3)

Decreased expression (100):
FTL NDRG1 TMSB10 RPLP1 PTMA GAPDH RPS6 RPS19 TPT1 RPS3 LOC102724023 RPS8 RPS12 RPL23 FRY PABPC1 EGR1 CD55 RPL37A ACTG1 KRT20 RPL35A RPL26 RPL37 RPL9
RPS17 RPL13A RPL11 RPL12 RPL5 RPLP2 EIF2S2 RPL18 RPL19 ITPKC RPL34 FOSB PLOD2 RPL31 RPS27A JUN RPS14 GCLC EIF1 ANXA2 B2M RPL28 PGK1 PKM CNRIP1
SLC25A5 GNPDA1 RPS27 RPS16 S100P P4HA1 PTPRK PDE4D CLDN4 RPS21 RPS29 ID1 TPI1 RPS13 RPL21 RPS24 MACC1 RPL36A KLF6 RPL17-C18orf32 ATP1B1 ZBTB20 BPTF RPLP0 RPL27
AGR2 S100A6 HM13 GPRC5A RPL8 SLC12A2 SERF2 S100A10 PATJ HMGB1 RPS5 FOS LOC112694756 RPL7 GCC2 ENO1 MKNK2 TMC5 RACK1 RPL36 RPL7A ZMYND8 LDHA RPL35 RPL30
